Gene list: cdx2 21074721 jejunum epithelium lof mouse gpl10773 gse23436
Species: Mus musculus
Database: Enrichr library TF-LOF Expression from GEO
Study: GSE23436
Set type: genes differentially expressed after knockdown, knockout, mutation or overexpression of the named gene
Resource: http://www.ncbi.nlm.nih.gov/geo/

Up-regulated or higher (403):
4930414N08Rik, Abca2, Abcc3, Abhd16a, Acaa2, Acot1, Adam9, Adprh, Aebp2, Aftph, Agfg2, Agpat3, Agps, Akr1b10, Akr1b7, Akr1b8, Akr1c12, Akr1c13, Alcam, Aldh6a1, Als2cl, Amh, Angptl4, Ankrd40, Ankrd54,
Anxa10, Ap5b1, Apoc2, Arf2, Arfgap2, Arhgap35, Arhgap6, Arhgef28, Arnt2, Arrdc4, Asah1, Asl, Atp6v1b2, Atxn10, B3galnt1, Bace2, Bag1, Baiap2, Baiap2l1, BC004004, BC021614, BC029214, Bcap31, Bckdha, Bcl9l,
Bgn, Bin1, Bpgm, Btc, C4bp, Ca2, Capn5, Carhsp1, Cbr4, Ccdc181, Cd164, Cdr2, Cept1, Ces2g, Cfap68, Cfi, Chrm3, Chst15, Cited4, Clec4a3, Clic3, Clmn, Cog2, Col18a1, Comtd1,
Cops2, Coq4, Cpt1a, Cpxm2, Cradd, Creb3, Cstb, Ctbs, Ctns, Ctsb, Ctsc, Ctse, Cxcl10, Cxxc1, Cyp2d10, Cyp2s1, Cyp51, Degs1, Dennd10, Dhcr24, Dhx32, Dhx58, Dlgap1, Dync1i2, Dync1li2,
Dynlt3, Efhc1, Ei24, Eid1, Elovl2, Emc7, Enpp1, Enpp5, Epb41l1, Ephx1, Erc1, Ero1b, Errfi1, Etfb, F10, F5, Fam162a, Fam20a, Fbxl6, Fbxo28, Fbxo9, Fbxw23, Fdft1, Fermt3, Fga,
Fkbp5, Fnta, Foxa1, Foxq1, Frmd4b, Fuca1, Fut2, Fut8, Fxr1, Fxyd3, Fzd4, Gadd45b, Galnt4, Gas6, Gbe1, Ghr, Gjb1, Gjc1, Gml2, Gnas, Gng13, Gpcpd1, Gpkow, Gpt2, Grhl1,
Grtp1, Gsta4, Gstm1, Gstt3, H19, H2-Oa, H6pd, Hebp1, Hgfac, Hmgcl, Hmgcs1, Hnf1b, Cpd, Hpn, Hs3st1, Hs6st1, Hsd17b7, Id2, Idh1, Ifit2, Igdcc4, Il1rn, Inpp1, Ipp, Irf7,
Isca2, Isg15, Isg20, Itga1, Itm2c, Itpr3, Kank2, Elk3, Klf7, Klhl22, Krt18, Krt19, Krt23, Lamb3, Lamtor2, Ldhd, Ldlrap1, Lgals3bp, Lgmn, Lpar6, Lrrc4, Ltbr, Ly6d, Ly6g6e, Lynx1,
Lypd6, Lypd6b, Lyve1, Mad2l2, Maob, Mcmbp, Mdp1, Mea1, Meis2, Mfge8, Mgst1, Minpp1, Mknk2, Mllt3, Mlph, Mocs1, Mov10, Mpdu1, Mpv17l2, Mpzl2, Mrc1, Msmo1, Mt2, Muc13, Myadm,
Myrf, N4bp2l1, Naga, Ncald, Ncstn, Ndrg1, Nek7, Nek8, Neurl3, Nit1, Nit2, Npc2, Nr0b2, Nrn1, Nsf, Nsmaf, Nt5c3, Oas1c, Oasl2, Opn3, Orai3, P2rx1, Pabir1, Papln, Paqr5,
Paqr7, Paqr8, Parm1, Pcbd1, Pcbd2, Pcgf5, Pdgfrb, Pdk4, Pdx1, Pear1, Pex7, Pgap4, Phaf1, Phldb2, Pik3c2g, Plagl1, Pld3, Plgrkt, Plin3, Pllp, Plpp3, Pnkp, Polr1has, Ppa1, Pparg,
Ppm1l, Ppp2ca, Prss8, Psd4, Ptgr1, Ptpn13, Ptpn18, Pxmp4, Rab11a, Rab14, Rasef, Rbms1, Rbp1, Rchy1, Rdh7, Rela, Rexo4, Rflnb, Rgl2, Rheb, Rhob, Rnase4, Rnf113a2, Rnf31, Rnpepl1,
Rsad2, Rtp4, S100a6, Sar1b, Sardh, Scamp5, Scarb1, Scgb3a1, Sema3c, Serpinf1, Setd4, Sgpp1, Shisa5, Shpk, Slc16a12, Slc16a6, Slc22a23, Slc22a29, Slc25a1, Slc25a12, Slc25a17, Slc25a23, Slc25a32, Slc2a1, Slc2a2,
Slc38a9, Slc45a3, Slc52a2, Slc6a9, Slco2a1, Spata6l, Spats2l, Sphk2, Sprr1a, Spry4, Sptlc2, Sqle, Sri, Stard10, Stard5, Stx6, Sugt1, Sult1c2, Sult1d1, Tbc1d2b, Tbc1d9, Tc2n, Tcf4, Tff2, Tfg,
Tgfbr2, Thnsl2, Timp3, Tirap, Tk2, Tm4sf4, Tmem123, Tmem161a, Tmem176a, Tmem176b, Tmem179b, Tmem38b, Tmem63a, Tmem64, Tmem79, Tmie, Tnfrsf23, Tnk2, Tns2, Tor1aip1, Tor1aip2, Tox3, Trafd1, Trf, Trim24,
Trim32, Tsc1, Tspan1, Tst, Ttll4, Tusc3, Tut7, Ugp2, Usp18, Vcpkmt, Vsig2, Wrnip1, Wwc2, Yaf2, Zbtb38, Zdhhc6, Zfand3, Zfp1, Zfp280c, Zfp36l1, Zfp410, Zfp467, Zfp503, Zfp512b, Zfp513,
Zfp618, Zmynd11, Zscan26

Down-regulated or lower (368):
Slc5a4b, Insm1, Slc35e1, Galnt1, Apaf1, Pcdh10, Clca4a, Wnt2b, Fam114a1, Canx, Pccb, Pithd1, Gip, Crp, Mtm1, Myl7, Acp6, Osgepl1, Atp1b1, Slc60a2-ps1, Pacsin2, Apbb2, Esd, LOC633417, Stra6l,
Pdzk1, Adora2b, Pmp22, Cndp1, Prkaa2, Pank2, Tmigd1, Ano6, Lta4h, Ccdc116, Rfng, Trim30b, Trim31, Lrrc19, Prr15, Tns4, Tm7sf3, Pard3, Thoc7, Cda, Gphr, Lzic, Srf, Tbl1xr1, Kat7,
Farp2, F2rl2, Gsr, Hipk2, Tfpi, Mefv, Gna11, Csnk1g1, Arhgef19, Vwa1, Rab17, Vil1, Ggct, Reg4, Aamdc, Ppfia3, Prdm4, Me2, Tnfrsf11a, Tnpo1, Chchd7, Zhx2, Nacc2, Hsd11b2, Prss30,
Sdccag8, Hoxa2, Rnf208, Zfp946, Dgka, Limd1, Itpk1, Snrpn, Grk2, Dbp, Snx25, Trim35, Gne, Ppp2r5d, Lrig3, Lrp12, Egf, Fam168b, Nomo1, Ppp1r9a, Wsb1, As3mt, Rab15, Arb2a, 1700007E05Rik,
Ap1ar, Plcd1, Slc39a5, Pros1, Zfp760, Arl6ip1, Snph, Reg3a, Whrn, Cnnm2, Mtch2, Dido1, Dnaaf1, Arhgap29, Tln1, Dhrs7b, Cds1, Kdm5b, H2az2, Slc23a1, Pex1, Maoa, Snurf, Bend7, Hadh,
Tbkbp1, Nab2, Nhsl1, Fbln1, Add1, Ca4, Neo1, Gsdmc4, Tac1, Vstm5, H2-T13, Dll4, Il33, BC021891, Glcci1, Stk35, Mfsd6l, Mapk1, Creld1, Fibin, Kdm6b, Wfs1, Slc5a4a, Tmem139, Lztr1,
Mlf2, Anxa13, Derl1, Ush1c, Tfeb, Usp45, Septin5, Rtca, Kitl, Slc1a1, Mtfmt, Nuak2, Rnf24, Spink1, Sgpl1, Dclk3, Cerk, Homer2, Msra, Wdr48, Dpep1, Cdk11b, Adh4, Ckmt1, Sh3rf1,
Gpx1, Acer3, Mcm3ap, Faah, Pex13, Iqsec2, Or4c3, Rundc3b, Luzp1, Asnsd1, Tpsg1, Zdhhc7, Plekhf1, Hexa, Amn, Xpnpep2, Dhrs11, Sema3b, Fkbp1a, Ubxn8, Itpr1, Pipox, Panx1, Tle3, Edn2,
Slc51a, Abcg5, Ms4a18, Nr1d1, Pitpnm1, Comt, Cryzl1, Tgs1, Mptx1, Trim2, Exoc3l4, Fntb, Gm11544, Fam151a, Camk1d, Socs3, Sema6d, Rab11fip3, Vegfc, Larp1b, Golga1, Dnah8, Slc12a7, Clic5, Enpep,
Trdmt1, Pknox1, Gjb3, Gdpd1, Dnase1, Taldo1, Trpm4, Aspa, Stk10, Ankrd13a, Sema6a, Hps1, Zswim7, Cdc42bpb, Abcb6, Mcoln2, Triap1, Hbs1l, Rwdd2b, Neurod1, Spin1, Nkiras1, Gsdme, Nr1d2, AI747448,
Dpyd, Ubp1, Zyx, Tmtc4, Abca1, Mro, Gsdmc2, E2f5, Gm11992, Lrba, Xrn1, Epcam, Oxct1, 2810408A11Rik, Rbsn, Ldb3, Vipr1, Hps5, Aldh16a1, Acyp2, Nr6a1, Proser1, Mgst2, Mpnd, Prpsap1,
Dhrs7c, Gfod2, Cst6, Tmem50b, Akr1a1, Gpx2, Plcb3, Lpgat1, Nts, Rmnd1, Gse1, Sacm1l, Papss1, Jdp2, H2-T3, Amdhd2, Mtf1, Fez2, Cnnm4, Tmco4, Klc1, Cldn15, Ca13, Abcb1a, Gfi1,
Vdr, Hnf4a, Prr5, Snx19, Ttc3, Farp1, 2010003K11Rik, Camta2, Myrfl, Dock1, Hectd4, Vrk3, Serf1, Cox7a1, Specc1, Pepd, Myo7b, Nek6, Susd2, Eci3, Pum2, Fryl, Glod5, Celsr2, Slc8a1,
Slc25a15, Atpaf2, Slc30a9, Slc5a6, Cyp4f16, Cdh17, Scrn2, Csf2, Slco2b1, Ripk2, Gyg1, Tph1, Lnx1, Slc38a1, Lipe, Drc3, Atp6ap2, Tmem120a, Slc22a4, Astn2, Txn1, Cant1, Erbin, Setd7, Dync1h1,
Ggt1, Cndp2, Cpne2, Tmsb15l, Pcnx3, Acot11, Atp11b, Mmd, Tdp2, Rttn, Dhfr, Fam76b, Eno3, Oat, Hcar2, Naip1, Abcd1, Cth
